Experiment: FOXD4L6 SIRNA MDAMB231 HUMAN GSE79586 RNASEQ UP
Species: Homo sapiens
Database: ChEA3 benchmark signatures
Content: genes that go up after a single transcription factor is knocked out, knocked down or overexpressed (GEO study)

Genes (325):
SH2B3, NT5E, ENO1, COL6A1, SLC2A1, BAK1, YWHAG, S100A11, MT2A, KCTD20, CAPRIN1, NRBP1, HSPA5, TGFBR1, B3GNT5, CALM3, PSMB2, TNFRSF1A, INSIG1, HECTD3, TNFSF10, IL1RAP, RTN4, PHC2, SND1,
LASP1, TNFAIP2, TRIM16L, KLHDC3, BNIP3L, TIMP1, SLC37A2, LDHA, UBE2D3, TNRC6A, PLXNB2, PLAUR, FOSL2, STC1, SEC31A, FLNA, MORF4L1, RPL28, MCFD2, NPEPPS, BIRC3, SH3GLB1, SLC16A3, TPI1, COL4A1,
CAVIN1, FTL, PTPRJ, LAMC2, TMEM184B, TUBB2A, TAGLN2, MICAL2, CD82, RBFOX2, HLA-B, GNAS, ARF4, CDC42EP2, ABCA1, PPP2R1A, KIRREL1, GALNT18, SH3BGRL3, ACLY, MAP7D1, TGM2, LDLR, CTSB, SSR1,
THBD, ANXA2, ADAM8, TMSB10, ATP2B1, ACTG1, TMED5, CAPNS1, TMBIM6, FLNB, NCSTN, AGPAT3, AFAP1, L1CAM, PLIN3, ACTB, HSP90AB1, SERPINE1, HMGA2, ANXA6, FERMT2, CDV3, GNAI3, PDIA6, COL4A2,
HOMER2, PTK2, DNAJA1, TRIM16, CDK6, DNAJB6, HMGA1, NRP1, ADAM10, FNDC3B, FOXP4, BCL9L, SFXN3, RHOC, DCAF7, AP3D1, ZYX, ADAM19, GAPDH, ERRFI1, NAMPT, PPIF, TLN1, DCTN1, LYPLA2,
KRT80, GALNT1, CDC42, ADAM17, VCL, PPIB, BTN3A2, EIF3C, AXL, CAPZB, GALNT10, HSPA8, SLC2A3, PLAU, HM13, MKNK2, PKM, PPP1CB, TGFBR2, GNS, IER3, COLGALT1, PPT1, TPD52L2, MGAT4B,
TIMP2, ASPH, ACTR1A, LGALS3BP, EPG5, MMP14, C2CD2, MYH9, SCRN1, PRKAR2A, NECTIN2, VEGFA, MINK1, PRSS23, CLIC1, MTCH1, YWHAE, SLC6A6, PPP1R18, SERPINH1, STK40, TPRG1L, DICER1, ECI2, CCN1,
SERPINA1, UGCG, MSN, TPM4, CAPG, SH3KBP1, SH3GL1, SEMA4B, TRIM8, GPX3, DDIT4, SLC7A5, SSR2, ARRDC3, PABPC1, P4HB, MAP4K4, NRAS, NHERF2, UBE2V1, CREB3L1, TNC, ITGA2, QSOX1, HLA-C,
CDC25B, SRPRA, RCC2, HLA-A, NPC1, ATP6AP1, YWHAB, CSF1, SLC22A5, TNFRSF10B, CD44, EFCAB14, ADD1, BMP2K, TGFBI, RAB11FIP5, ZFP91, MAP4, TRPC4AP, IPO7, EIF4A1, ICAM1, EXT1, KPNA2, CD74,
TRIP10, CTSD, SEMA7A, ECE1, POLR1G, VIM, CNOT12, MPZL1, KRT8, RCN1, GOLM1, DDAH1, GNAI2, ANXA5, DPP9, SERPINB9, CALM2, ADGRE5, HADHA, CLSTN1, PLAT, GARS1, AP2A1, EIF4G2, EIF4G1,
EHD2, YOD1, SLC35A4, ADAM15, TMED10, UBE2Z, KRT19, SCARB2, CTNNB1, B4GALT1, CORO1C, PGM1, PLPP6, LRP10, GBP3, LAMB3, SSR3, ALDOA, PGK1, FTH1, EHD1, COL5A1, TAPBP, OSMR, EIF4EBP2,
ACSL5, MORC4, AP2B1, HTRA1, ILK, PXDN, GDI2, FMNL1, ABCF1, CDCP1, CALR, TPM3, STT3A, NOTCH2, APCDD1L, DDX3X, CTNND1, EGFR, GBP1, CD59, CAPN2, KIAA0319L, FNDC3A, ADAMTS15, IFFO2,
EHF, DPY19L1, HYOU1, ITGA5, YWHAZ, CAP1, NIBAN2, CD276, IGFBP4, DUSP5, RPN1, MYL6, ANKRD52, OPTN, PTP4A2, GPAT3, CANX, PSMD2, SLC20A1, PFN1, ITGA3, CFL1, MICB, SQSTM1, CNN2
